LJP007 MCF7 24H-DCC-2036-1.11
Homo sapiens, Enrichr library LINCS L1000 Chem Pert

Set type: genes differentially expressed after treatment with a drug or compound
Resource: https://clue.io/

Up-regulated or higher (57):
- S100P (S100 calcium binding protein P)
- COL5A2 (collagen type V alpha 2 chain)
- TMEM165 (transmembrane protein 165)
- DUSP4 (dual specificity phosphatase 4)
- ADM (adrenomedullin)
- ATP1B1 (ATPase Na+/K+ transporting subunit beta 1)
- FOSL1 (FOS like 1, AP-1 transcription factor subunit)
- FAM162A (family with sequence similarity 162 member A)
- SCCPDH (saccharopine dehydrogenase (putative))
- SDC4 (syndecan 4)
- ITGB4 (integrin subunit beta 4)
- CP (ceruloplasmin)
- ERBB2 (erb-b2 receptor tyrosine kinase 2)
- NNMT (nicotinamide N-methyltransferase)
- PAWR (pro-apoptotic WT1 regulator)
- INPP4B (inositol polyphosphate-4-phosphatase type II B)
- GPX2 (glutathione peroxidase 2)
- FZD7 (frizzled class receptor 7)
- LDHB (lactate dehydrogenase B)
- CST1 (cystatin SN)
- ISG20 (interferon stimulated exonuclease gene 20)
- F2RL1 (F2R like trypsin receptor 1)
- PHLDA1 (pleckstrin homology like domain family A member 1)
- GALNT7 (polypeptide N-acetylgalactosaminyltransferase 7)
- TNNT1 (troponin T1, slow skeletal type)
- MDK (midkine)
- LRRC15 (leucine rich repeat containing 15)
- GPRC5A (G protein-coupled receptor class C group 5 member A)
- THBS2 (thrombospondin 2)
- PLAT (plasminogen activator, tissue type)
- LIMA1 (LIM domain and actin binding 1)
- CASK (calcium/calmodulin dependent serine protein kinase)
- DKK1 (dickkopf Wnt signaling pathway inhibitor 1)
- AMIGO2 (adhesion molecule with Ig like domain 2)
- IGFBP7 (insulin like growth factor binding protein 7)
- BHLHE40 (basic helix-loop-helix family member e40)
- APOD (apolipoprotein D)
- ANXA4 (annexin A4)
- CAPN2 (calpain 2)
- LXN (latexin)
- S100A2 (S100 calcium binding protein A2)
- CIB1 (calcium and integrin binding 1)
- DSP (desmoplakin)
- S100A4 (S100 calcium binding protein A4)
- SMAD3 (SMAD family member 3)
- MAGEA3 (MAGE family member A3)
- ASPH (aspartate beta-hydroxylase)
- FHL2 (four and a half LIM domains 2)
- CTSB (cathepsin B)
- ANXA5 (annexin A5)
- NT5E (5'-nucleotidase ecto)
- AREG (amphiregulin)
- MAGEA6 (MAGE family member A6)
- LY75 (lymphocyte antigen 75)
- SLC12A2 (solute carrier family 12 member 2)
- IQGAP1 (IQ motif containing GTPase activating protein 1)
- TIMP1 (TIMP metallopeptidase inhibitor 1)

Down-regulated or lower (19):
ADI1 ALOX5 CCNA2 CHAC1 CX3CR1 CXCL5 DOCK4 ENPP2 HEBP1 HSPB8 ID2 IFIT1 PARP2 PENK RPS6KA2 THAP11 TMEM47 TMSB15A TSPAN13
